# pyrantel-5513

Organism: Homo sapiens
Source: Harmonizome dataset CMAP Signatures of Differentially Expressed Genes for Small Molecules
Set type: small molecule perturbation
Association: gene-small molecule associations by differential expression of gene following small molecule perturbation
Measurement: gene expression by microarray

Increased expression (100):
ACO2, ACTR5, ADAMTS13, ADRA1D, AHI1, AKAP8L, ALDH7A1, ANGEL2, ARMCX4, ATG13, BAZ2A, BNIP1, BRAF, CDKN2A, CHRNB1, CLCN7, CLIP4, COL1A1, COL8A2, CYP17A1, DNM3, ERG28, FAM120C, FEZ1, FHL1,
FRMD1, FXYD2, GAS7, GMPR, GPR3, GRM2, GRM8, GSK3A, GTPBP1, IFITM1, IGHA1, IL24, IL36G, IRS2, ITFG2, ITGB3, ITSN1, KLK2, LAMB3, LIG4, LILRA1, LILRB2, LMF2, MCTP1, MFAP3L,
MNDA, MRTFA, MSR1, MTRF1L, MTSS1, NEFM, NEIL1, NF1, NNAT, NPHS2, OCA2, OSMR, PAK4, PAQR6, PCDHB3, PDAP1, PHEX, PIP5K1A, PLEKHO2, POFUT1, PRDM1, PRKX, PRSS21, PSG4, PSG9,
PTPN21, RAB29, RPL7, RPLP2, SCAPER, SCN10A, SNAP23, SPDEF, SPINK2, SPTBN1, STRN3, STX1A, STX7, SUGP1, TICAM1, TMEM63A, TOP6BL, TRPM2, TRPM3, UNC119, VASH1, WNK1, XRCC4, ZNF304, ZYX

Decreased expression (98):
- ACOT8 (acyl-CoA thioesterase 8)
- AHDC1 (AT-hook DNA binding motif containing 1)
- ALKBH4 (alkB homolog 4, lysine demethylase)
- BCL9 (BCL9 transcription coactivator)
- BIRC7 (baculoviral IAP repeat containing 7)
- BTBD2 (BTB domain containing 2)
- CASD1 (CAS1 domain sialic acid O acetyltransferase 1)
- CASZ1 (castor zinc finger 1)
- CCDC85C (coiled-coil domain containing 85C)
- CES3 (carboxylesterase 3)
- CNGB3 (cyclic nucleotide gated channel subunit beta 3)
- CNNM1 (cyclin and CBS domain divalent metal cation transport mediator 1)
- CNNM4 (cyclin and CBS domain divalent metal cation transport mediator 4)
- CRADD (CARD and death domain containing adaptor protein)
- CRYL1 (crystallin lambda 1)
- DCAF13 (DDB1 and CUL4 associated factor 13)
- DYNC2H1 (dynein cytoplasmic 2 heavy chain 1)
- EEF2KMT (eukaryotic elongation factor 2 lysine methyltransferase)
- ELSPBP1 (epididymal sperm binding protein 1)
- ENTREP1 (endosomal transmembrane epsin interactor 1)
- ERI3 (ERI1 exoribonuclease family member 3)
- FBXW7 (F-box and WD repeat domain containing 7)
- FXR2 (FMR1 autosomal homolog 2)
- GSTCD (glutathione S-transferase C-terminal domain containing)
- GTF2A1 (general transcription factor IIA subunit 1)
- H2AC14 (H2A clustered histone 14)
- H4C4 (H4 clustered histone 4)
- HSPA2 (heat shock protein family A (Hsp70) member 2)
- IL15RA (interleukin 15 receptor subunit alpha)
- INPPL1 (inositol polyphosphate phosphatase like 1)
- KCNF1 (potassium voltage-gated channel modifier subfamily F member 1)
- KCNK15 (potassium two pore domain channel subfamily K member 15)
- KCTD7 (potassium channel tetramerization domain containing 7)
- KIAA0753 (KIAA0753)
- LAMA3 (laminin subunit alpha 3)
- LIN7B (lin-7 cell polarity scaffold B)
- LOC642236
- LRFN3 (leucine rich repeat and fibronectin type III domain containing 3)
- LRP2 (LDL receptor related protein 2)
- LRP3 (LDL receptor related protein 3)
- LRP5 (LDL receptor related protein 5)
- MAP3K14 (mitogen-activated protein kinase kinase kinase 14)
- MBOAT2 (membrane bound glycerophospholipid O-acyltransferase 2)
- MGC12488
- MINDY1 (MINDY lysine 48 deubiquitinase 1)
- MTERF4 (mitochondrial transcription termination factor 4)
- NES (nestin)
- NUP42 (nucleoporin 42)
- ONECUT2 (one cut homeobox 2)
- OTUD3 (OTU deubiquitinase 3)
- P2RX4 (purinergic receptor P2X 4)
- PACSIN3 (protein kinase C and casein kinase substrate in neurons 3)
- PCBP4 (poly(rC) binding protein 4)
- PCDHA9 (protocadherin alpha 9)
- PGBD5 (piggyBac transposable element derived 5)
- PIP5K1C (phosphatidylinositol-4-phosphate 5-kinase type 1 gamma)
- PLEKHO1 (pleckstrin homology domain containing O1)
- PREX2 (phosphatidylinositol-3,4,5-trisphosphate dependent Rac exchange factor 2)
- PTK6 (protein tyrosine kinase 6)
- PUS1 (pseudouridine synthase 1)
- PYCR3 (pyrroline-5-carboxylate reductase 3)
- RAB23 (RAB23, member RAS oncogene family)
- RASA2 (RAS p21 protein activator 2)
- RCOR3 (REST corepressor 3)
- RETSAT (retinol saturase)
- RFTN1 (raftlin, lipid raft linker 1)
- RHBDF2 (rhomboid 5 homolog 2)
- RNF25 (ring finger protein 25)
- SAV1 (salvador family WW domain containing protein 1)
- SCGB2A2 (secretoglobin family 2A member 2)
- SEMA4A (semaphorin 4A)
- SH3GLB2 (SH3 domain containing GRB2 like, endophilin B2)
- SIK1 (salt inducible kinase 1)
- SLC27A5 (solute carrier family 27 member 5)
- SMG9 (SMG9 nonsense mediated mRNA decay factor)
- SMPDL3B (sphingomyelin phosphodiesterase acid like 3B)
- SPSB1 (splA/ryanodine receptor domain and SOCS box containing 1)
- SUZ12P1 (SUZ12 pseudogene 1)
- TCTN1 (tectonic family member 1)
- THNSL1 (threonine synthase like 1)
- TMEM242 (transmembrane protein 242)
- TMEM254 (transmembrane protein 254)
- TMPRSS3 (transmembrane serine protease 3)
- TNFSF9 (TNF superfamily member 9)
- TRMU (tRNA mitochondrial 2-thiouridylase)
- TSPAN1 (tetraspanin 1)
- TUBG2 (tubulin gamma 2)
- UBL4A (ubiquitin like 4A)
- YIPF5 (Yip1 domain family member 5)
- ZC3H3 (zinc finger CCCH-type containing 3)
- ZCWPW1 (zinc finger CW-type and PWWP domain containing 1)
- ZFHX2 (zinc finger homeobox 2)
- ZNF212 (zinc finger protein 212)
- ZNF408 (zinc finger protein 408)
- ZNF492 (zinc finger protein 492)
- ZNF665 (zinc finger protein 665)
- ZNF675 (zinc finger protein 675)
- ZNF696 (zinc finger protein 696)
